Organism: Homo sapiens
Source: Enrichr library LINCS L1000 Chem Pert
Set type: genes differentially expressed after treatment with a drug or compound
Resource: https://clue.io/

Up-regulated or higher (43):
- ATF3 (activating transcription factor 3)
- CADM1 (cell adhesion molecule 1)
- CDKN2C (cyclin dependent kinase inhibitor 2C)
- CHI3L1 (chitinase 3 like 1)
- CPT1A (carnitine palmitoyltransferase 1A)
- DHRS2 (dehydrogenase/reductase 2)
- DLX2 (distal-less homeobox 2)
- DNAJA1 (DnaJ heat shock protein family (Hsp40) member A1)
- DNAJB1 (DnaJ heat shock protein family (Hsp40) member B1)
- EGR1 (early growth response 1)
- ENO2 (enolase 2)
- EPHX1 (epoxide hydrolase 1)
- FOSB (FosB proto-oncogene, AP-1 transcription factor subunit)
- FTH1 (ferritin heavy chain 1)
- GABPB1 (GA binding protein transcription factor subunit beta 1)
- GCLM (glutamate-cysteine ligase modifier subunit)
- GLA (galactosidase alpha)
- GPM6B (glycoprotein M6B)
- GUSBP11 (GUSB pseudogene 11)
- HMOX1 (heme oxygenase 1)
- HSPA1A (heat shock protein family A (Hsp70) member 1A)
- HSPA6 (heat shock protein family A (Hsp70) member 6)
- HSPH1 (heat shock protein family H (Hsp110) member 1)
- ID4 (inhibitor of DNA binding 4)
- IGLL1 (immunoglobulin lambda like polypeptide 1)
- JMJD6 (jumonji domain containing 6, arginine demethylase and lysine hydroxylase)
- KIF14 (kinesin family member 14)
- KRT19 (keratin 19)
- MLLT11 (MLLT11 transcription factor 7 cofactor)
- PEX11A (peroxisomal biogenesis factor 11 alpha)
- PIM2 (Pim-2 proto-oncogene, serine/threonine kinase)
- PLIN2 (perilipin 2)
- PMP22 (peripheral myelin protein 22)
- PPP1R15A (protein phosphatase 1 regulatory subunit 15A)
- RBM6 (RNA binding motif protein 6)
- SAT1 (spermidine/spermine N1-acetyltransferase 1)
- SLC2A3 (solute carrier family 2 member 3)
- SMAD6 (SMAD family member 6)
- SQSTM1 (sequestosome 1)
- TRIM24 (tripartite motif containing 24)
- WNT5A (Wnt family member 5A)
- ZFP36 (ZFP36 zinc finger CCCH-type)
- ZNF589 (zinc finger protein 589)

Down-regulated or lower (63):
- MYL1 (myosin light chain 1)
- NFIL3 (nuclear factor, interleukin 3 regulated)
- F5 (coagulation factor V)
- FBN1 (fibrillin 1)
- CAST (calpastatin)
- MYC (MYC proto-oncogene, bHLH transcription factor)
- CCL20 (C-C motif chemokine ligand 20)
- FHL1 (four and a half LIM domains 1)
- TIMM9 (translocase of inner mitochondrial membrane 9)
- APOLD1 (apolipoprotein L domain containing 1)
- PLN (phospholamban)
- CDKN1B (cyclin dependent kinase inhibitor 1B)
- SKAP2 (src kinase associated phosphoprotein 2)
- RGS10 (regulator of G protein signaling 10)
- CPA3 (carboxypeptidase A3)
- PDLIM3 (PDZ and LIM domain 3)
- DES (desmin)
- IER3 (immediate early response 3)
- F3 (coagulation factor III, tissue factor)
- EVI2A (ecotropic viral integration site 2A)
- DUSP4 (dual specificity phosphatase 4)
- AMIGO2 (adhesion molecule with Ig like domain 2)
- HMGA2 (high mobility group AT-hook 2)
- POSTN (periostin)
- VIM (vimentin)
- CSF2RB (colony stimulating factor 2 receptor subunit beta)
- HOXA5 (homeobox A5)
- VCAN (versican)
- AKT3 (AKT serine/threonine kinase 3)
- SLC26A2 (solute carrier family 26 member 2)
- NR3C1 (nuclear receptor subfamily 3 group C member 1)
- CPE (carboxypeptidase E)
- PLAT (plasminogen activator, tissue type)
- ADRB2 (adrenoceptor beta 2)
- LXN (latexin)
- KCTD12 (potassium channel tetramerization domain containing 12)
- KLF9 (KLF transcription factor 9)
- LRRC17 (leucine rich repeat containing 17)
- FAP (fibroblast activation protein alpha)
- RGS5 (regulator of G protein signaling 5)
- SLK (STE20 like kinase)
- IGF1 (insulin like growth factor 1)
- EREG (epiregulin)
- F2RL1 (F2R like trypsin receptor 1)
- ACKR3 (atypical chemokine receptor 3)
- GADD45A (growth arrest and DNA damage inducible alpha)
- DDIT4 (DNA damage inducible transcript 4)
- TSC22D3 (TSC22 domain family member 3)
- LDHB (lactate dehydrogenase B)
- TNNT1 (troponin T1, slow skeletal type)
- TFAP2A (transcription factor AP-2 alpha)
- PSPH (phosphoserine phosphatase)
- RIN2 (Ras and Rab interactor 2)
- CASP1 (caspase 1)
- AHNAK2 (AHNAK nucleoprotein 2)
- CD44 (CD44 molecule (IN blood group))
- NFKBIA (NFKB inhibitor alpha)
- SIK1 (salt inducible kinase 1)
- CHST2 (carbohydrate sulfotransferase 2)
- BASP1 (brain abundant membrane attached signal protein 1)
- PHLDA1 (pleckstrin homology like domain family A member 1)
- MAP3K5 (mitogen-activated protein kinase kinase kinase 5)
- THBS1 (thrombospondin 1)

Set: LJP005 MCF10A 3H-withaferin-a-1.11
